Gene set: AA-67-TP08_1uM
Species: Homo sapiens
Database: Harmonizome dataset NIBR DRUG-seq U2OS MoA Box Gene Expression Profiles
Description: Dose=1uM, Rimonabant, IL-6 production inhibitor;CNR1 antagonist;Cannabinoid CB1 Inverse Agonists targeting CNR1 (Novartis, 104850)
Link: https://pubchem.ncbi.nlm.nih.gov/compound/104850
Set type: drug perturbation
Association: gene-drug perturbation associations by differential expression of gene following drug perturbation
Measurement: gene expression by RNA-seq

Increased expression (3):
- GNAS (GNAS complex locus)
- THOC6 (THO complex subunit 6)
- NBPF19 (NBPF member 19)
